Organism: Homo sapiens
Source: Harmonizome dataset NIBR DRUG-seq U2OS MoA Box Gene Expression Profiles
Set type: drug perturbation
Association: gene-drug perturbation associations by differential expression of gene following drug perturbation
Measurement: gene expression by RNA-seq

Increased expression (21):
CXCL14, NPC2, RPL10A, NDUFS2, SEC14L5, FXYD6-FXYD2, EGR4, LCMT1, C12orf57, PTCH2, SFTPA2, RPL34, ENC1, FKBP1A, CRYAB, CD63, IFI27L2, ZNF90, HAPLN1, XPO1, ALDH7A1

Decreased expression (331):
PVR, MAOA, ZDHHC2, OGDH, MRPL23, EHD1, PNO1, ZNF529, TBP, APOBEC3C, TMEM18, GNB5, NME1-NME2, TFDP1, SMG5, TRIM35, TXNRD2, FRMD6, EPHX1, KRT80, TRIM11, TNPO3, FBXL18, CYB561A3, ANO2,
GPHRA, NDUFAF8, TSC22D4, EEF1A1, YBX1, YIPF5, SH3RF3, HDAC11, SLC25A15, MRTO4, POP7, LAYN, AK8, UCK1, SMPD4, GRK3, GPX1, SERF2, OGG1, JPT2, TMEM120B, MGME1, HSPA8, EMC4, CPA4,
SYTL3, NDUFAF2, TUBB6, SLC43A3, TIMM13, TRNP1, DOK7, CAVIN1, YBX3, GADD45A, MOGAT1, RNF10, CLIC1, PHB2, CDH4, TMEM138, PTPN1, XAGE1A, MSRB1, ARID5A, MBD5, BOLA1, COMMD2, AGPAT1, PRELID1,
ARHGEF12, CREB3L4, KISS1, KIFC3, GTPBP4, DNAJB2, BMP4, PLEKHG3, BOLA3, QKI, EIF4EBP1, BAX, DLGAP3, COTL1, FANCE, PRKRIP1, MPDU1, DEF8, DUSP11, ADAM12, SMIM3, TUBA3C, SLC2A6, COPS7B, CCDC85B,
MT1E, STARD3, GADD45GIP1, COA4, RSBN1L, UTP20, ATAD3B, TOMM40, ALKBH7, TMEM170A, WRNIP1, DPP9, VLDLR, CD70, TAGLN2, GRPEL2, MAPKAPK3, JPT1, SNAPC1, ZNF71, SYNGR2, GPR39, SEL1L3, FBN2, DLL3,
LCAT, TXNL1, GTF2H2, EDF1, STOML1, ST3GAL4, MRPL12, PIKFYVE, GLRX3, HNRNPR, ECE1, LINS1, KPNA4, RPS19BP1, QDPR, LIMK2, SLC1A5, NME1, CLINT1, LSG1, NME2, ZNF853, MSANTD3, ZNF33B, BYSL,
TNFRSF12A, LTAP1, GGA1, HTD2, SLC52A2, SNRPD2, PPP1R13L, TSPO, NAA20, RHOC, PDCD5, SIK2, THAP7, SMARCD2, RORA, ZDHHC18, SH3BGRL3, VTI1A, MRPS9, MYDGF, DRAM1, NOB1, UGP2, RIPOR2, AHCY,
SEC61G, LOXL2, EIF3I, TOMM6, TP53RK, PFDN1, DESI2, MRPL37, RIC8A, TRUB2, FGF13, GSTM3, AKAP8L, E2F4, WDR46, PIGC, TUFM, SEC61A2, OAZ1, SDC4, CSRP2, FAM32A, NOP56, SH2D5, CENPVL3,
FSTL3, ORAI1, SLC11A2, NFKB2, BAZ2A, AMFR, CSNK2A2, SPEG, PIMREG, RBCK1, SORBS3, CTTNBP2NL, PEA15, KCNMA1, PPAN-P2RY11, MGAT5B, SNRPC, SDF2L1, CASKIN2, ALYREF, ZNF248, SLC39A1, NUDC, KIF23, FAM110B,
ESRRA, SSH1, TRIM25, HAUS2, MED10, GPX4, REXO4, NAGPA, MCAM, MAP7D1, S100A9, GCLC, ASPHD1, PAM16, AP1M2, SLC37A4, CERCAM, RNF220, RRAS, WFS1, RAPH1, PRKAR1B, RING1, NMT1, RRP9,
CD276, TXNRD1, RAB40B, PERP, EPS8L2, ARID4B, NUTF2, RNASEH1, VAV2, MRPL40, MZT2A, PPP3CA, DEGS1, SPATS2L, RASSF7, RAD23B, LMNB2, FKBP4, MAN1C1, RAB4A, UTP15, RPS6KA4, APOO, DEPP1, SLC35E3,
C19orf25, AREL1, AVL9, KRT34, SLC2A11, ATF4, ARPC1B, NDUFS3, MIB2, BOLA2B, SPTB, FGFRL1, MAGEA2B, RIPOR1, AP1S1, LIMS1, NUDT4, CLMB, ZNF358, MYO1E, POLR2E, RRP7A, OTUB1, LBHD1, CSRP1,
ACP2, PLEKHO1, TBC1D10A, VCP, RAD23A, THRB, DNPEP, RRM2B, TFG, ARMC10, KCNH8, CIAO1, AEBP1, PANX1, CCDC85C, NGDN, DRAP1, DHCR7, RPS6KB2, PEX13, SOX17, TSPYL2, LIMS2, APH1A, LUZP1,
CDK5R1, FTSJ1, ZNRF3, EMC7, QRSL1, HEXD

Set: CA-72-JV60_1uM
Dose=1uM, Benzamidine targeting PLG (Novartis, 2332)
Link: https://pubchem.ncbi.nlm.nih.gov/compound/2332
